Modules of co-essential genes from genome-wide CRISPR screens of cancer cell lines (Wainberg and others, 2021)
Organism: Homo sapiens

Module 960 (enriched for obsolete signal transducer activity): AAED1, ALDH1A1, AUH, BARX1, C9orf3, C9orf43, C9orf47, CDC14B, CDK20, CTSV, DIRAS2, EPB41L4B, FAM120A, FBP1, FBP2, FKBP15, GABBR2, GADD45G, GNA14, HSD17B3, KIAA1958, KIF27, MAMDC2, MSANTD3, NTRK2, NUTM2G, NXNL2, OGN, PHF2, ROR2, S1PR3, SEMA4D, SHC3, SPATA31D1, ZNF169, ZNF510, ZNF782
Module 961 (enriched for ATPase binding): C2orf88, DNAJC10, FKBP7, HECW2, HIBCH, NAB1, PFN4, RALB, RFTN2, TNFAIP6
Module 962 (enriched for cytoplasmic vesicle): ACBD6, ACKR1, APOA2, AQP10, ARHGAP30, ARHGEF11, BGLAP, C1orf105, C1orf61, CD1D, CD5L, DCST1, DCST2, DEDD, DNM3, EFNA4, ETV3L, FAM189B, FCGR2B, FCGR3A, FCRL3, FCRL5, GBA, GPR52, HAPLN2, HFE2, ITLN2, LRRC52, MROH9, MUC1, MYOC, NES, OR10J5, PAQR6, PEAR1, PRG4, PVRL4, RAB25, RRNAD1, RUSC1, RXFP4, S100A12, S100A9, SELENBP1, SELP, SEMA4A, SHE, SLAMF1, SLAMF7, SLC25A44, SWT1, SYT11, THBS3, TMEM79, TNFSF4, TRIM46, TSACC, TTC24, UBQLN4, VANGL2
Module 963 (enriched for platelet alpha granule lumen): AFP, ALB, CBR4, CLDN24, ETFDH, FAT1, FNIP2, GLRA3, KLHL2, MAP9, OTUD4, SAV1, SMIM14, TRIM61, TSPAN5, VEGFC
Module 964 (enriched for phosphatidylinositol 3-kinase signaling): CCDC134, CNPY2, CPD, DNAJB11, ERBB2, ERBB3, FURIN, HSP90B1, IGF1R, IRS1, IRS2, KBTBD2, OST4, OSTC, PIK3CA, PLEKHA1, PTEN, STT3A
Module 965 (enriched for artery morphogenesis): CACHD1, CD28, FOXC1, PCYT1A, UBE2U
Module 966 (enriched for 14-3-3 protein binding): C6orf136, CDC7, FOXD2, TBC1D22B, TREM2, UNC5CL
Module 967: AADACL2, ARGFX, C6orf195, DLK2, FOXD3, MIF, MYH8
Module 968 (enriched for 3'-5'-exoribonuclease activity): CNOT8, FOXD4, FOXD4L1, OR5M8, SPRY4
Module 969 (enriched for spindle assembly): CBWD1, CBWD6, CNIH4, EIF3C, FAM25A, FOXD4L4, GOLGA6A, GOLGA8O, MTRNR2L2, NBEAL1, OR4F5, PPIAL4G, RPS10, TBC1D3, ZNF254, ZNF728
Module 970 (enriched for AMPA glutamate receptor complex): ABHD17A, BOD1L2, FOXF1, GRIA4, PDGFRB, SPTLC1
Module 971 (enriched for antibacterial humoral response): ACTL9, C1orf74, DEFA4, FOXF2, TRAF3IP3
Module 972: CCNL1, CDK11A, FOXL2, MMP23B, SSU72, TOX3
Module 973: AADAT, C4orf51, CBR4, CCRN4L, ETFDH, FREM3, GLRA3, HAND2, KLHL2, MAP9, MGARP, NPY1R, UCP1, VEGFC
Module 974 (enriched for cell adhesion molecule binding): ATHL1, B4GALNT4, CDHR5, CHID1, CRACR2B, DRD4, EPS8L2, HRAS, IRF7, LMNTD2, LRRC56, ODF3, PDDC1, PHRF1, PIDD1, PKP3, PNPLA2, RASSF7, SCGB1C1, SIGIRR
Module 975 (enriched for RNA catabolic process): EID1, FRG1, FRG2B, OAS2, RTP2, TMEM207
Module 976 (enriched for M band): ADAMTS9, CADM2, CCDC66, CGGBP1, CHMP2B, EIF4E3, EOGT, EPHA3, FAM19A4, FRG2C, FRMD4B, GLYCTK, GPR27, GXYLT2, HTR1F, IQCF1, ITIH3, KCTD6, KLHDC8B, LMOD3, POU1F1, SNTN, SYNPR, TMF1, TRANK1, VGLL3, ZNF654
Module 977 (enriched for spindle): ARGLU1, CDC16, FSTL5, OR13A1, PCID2, RD3, TUBGCP3
Module 978 (enriched for cytoplasmic stress granule): DAZAP1, FUBP1, KHSRP, POLDIP3, PUM1, SPEN
Module 979: FAM149A, FUK, LEFTY1, LRRC3, MMP26, NCALD, PPIAL4B
Module 980: ALDH16A1, CLTA, DPYSL4, FUOM, GPR123, RMI2, SLC4A11
Module 981 (enriched for thyroid hormone receptor binding): ASCL3, FUS, HIC2, USP49, ZNF431
Module 982 (enriched for steroid binding): ATP5G2, ESRRG, FABP1, FUT9, RPP40
Module 983 (enriched for Wnt-protein binding): DVL1, FZD5, LRP5, PTGDR, RHBDL2, RNF146, SMIM12, WLS, ZMYM6NB
Module 984: ALS2, FAM102B, FZD7, KCNH7, MZT2B, RBPMS2, TMPRSS5
Module 985 (enriched for mitochondrion organization): ATP6V1A, GABPA, GABPB1, GTF2E1, ISY1, NAA50, RPL24, TRMT10C, ZBTB11
Module 986: DEFB128, GABRP, MGRN1, PDLIM4, RASA1, SLC22A5, TPGS2, ZSCAN10
Module 987: CEP63, GABRR2, GEN1, HIST2H3D, PDSS2, TMEM206
Module 988: GAD1, IFNA13, IL36G, MYOZ3, NIPAL3, PARP12, PRR35, SH2D5, SLC41A1
Module 989: CYP11A1, DAG1, EDC3, GALNT15, HACL1, JAKMIP3, TLR9, UACA, ZMYND10
Module 990: CPNE1, DDB2, GALNT3, KANK3, NSA2, SIRT7, TDRD5
Module 991: ABCB6, CDK5R2, GALNT5, KAAG1, KIAA1279, NRL, SERPINE2, SGPP2
Module 992: ABCF2, CNTNAP2, GALNTL5, KMT2C, NOS3, PRSS37, RNF32, TAS2R38
Module 993: ATP1B1, GAN, GPA33, KIAA0907, NPL, OR10R2, SH2D1B, TEX22, TMCC2
Module 994 (enriched for transcription factor TFIID complex): BRD2, BRD4, GTF2H5, MED19, MED26, SUPT20H, TAF10, TAF11, TAF12, TAF2, TAF3, TAF4, TAF5, TAF5L, TAF6, TAF8
Module 995 (enriched for GTP binding): AK5, ANKRD13C, BSND, C1orf123, C1orf52, C1orf87, COL24A1, CRYZ, CTBS, CTH, CYR61, DAB1, DNAJB4, EVI5, FAM69A, FPGT, GBP3, GBP4, GBP5, GBP6, GPX7, HOOK1, IFI44, IFI44L, ITGB3BP, LRRC7, LRRIQ3, MIER1, MSH4, NEGR1, PCSK9, PTGER3, RPE65, SAMD13, SLC1A7, ST6GALNAC3, TNNI3K, TTLL7, TYW3, USP33, WDR63, ZNF326, ZYG11B
Module 996 (enriched for integral component of mitochondrial inner membrane): CACNB3, ETFDH, GBP7, HAL, PSMB2
Module 997 (enriched for positive regulation of cyclin-dependent protein serine/threonine kinase activity): ABHD1, AGBL5, ALK, APOB, ATRAID, C2orf16, C2orf70, CCDC121, CCDC88A, DHX57, DPYSL5, DRC1, DTNB, EMILIN1, FNDC4, GALM, GAREML, GCKR, HS1BP3, IFT172, ITGB1BP1, ITSN2, KHK, KRTCAP3, LBH, MAPRE3, PLB1, RBKS, RHOB, SLC30A3, SPDYA, THUMPD2, TMEM214, TP53I3, TRIM54, ZNF512
Module 998 (enriched for synaptic vesicle membrane): GCSAML, OLFML1, OR51I1, OR52B2, OR56A4, OR5P2, RORC, SYT9, TMEM9B, ZNF214
Module 999 (enriched for GPI anchor biosynthetic process): GDA, KRT2, MAP3K9, PIGZ, RFX6, UNC119B
